Organism: Homo sapiens
Source: Enrichr library RNAseq Automatic GEO Signatures Human
Set type: genes differentially expressed between conditions of a GEO RNA-seq study

Up-regulated or higher (250):
ABCB7, ABHD14B, ABRAXAS1, ACADVL, ACAP1, ACAT1, ACSS2, ACTG1, ADA, ADAMTSL4, AK2, APEX1, APLP2, ARHGDIB, ARHGEF6, ARPC2, ATP5MC2, AZU1, BMP8B, BRI3BP, BTAF1, BTK, BTN3A2, C12orf76, CACNA2D4,
CAMKK2, CAP1, CCNG1, CCNI, CCT4, CCT8, CD302, CD37, CD38, CD4, CD44, CD74, CERS2, CHD1L, CLEC11A, CLNS1A, COL23A1, COLQ, COPG2, COTL1, COX7C, CPM, CRTAP, CS, CSDE1,
CSF3R, CYFIP1, CYP51A1, DCTN4, DENND3, DHCR7, DHRS9, DIAPH1, DYSF, ECM1, EEF1A1, EEF1G, EEF2, EIF2A, EIF2S3, EIF3E, EIF3H, EIF3K, EIF3L, EIF4A1, EIF4A2, EIF4B, ELOVL5, EML2, FAH,
FDFT1, FDPS, FKBP4, FLNB, FLT3, FXR1, GALM, GDI2, GGA2, GLO1, GM2A, GMFG, GPATCH2L, GPI, GRAMD1A, GRK2, GSTP1, H6PD, HLA-A, HLA-B, HLA-C, HLA-E, HMGA1, HMGCR, HMGCS1,
HSP90AB1, HSPB1, HSPD1, HSPG2, IDH1, IDI1, IGBP1, IMPDH2, INPP5D, INSIG1, IPO7, IRF8, ITGA4, ITGAX, JCAD, KANK1, KCNAB2, KDELR1, KHDRBS1, KIAA0930, LAT2, LDHB, LETMD1, LPCAT4, LRG1,
LRPPRC, LTA4H, MDH1, MICAL1, MPP1, MRC2, MSMO1, MT-ATP6, MT-ATP8, MT-CO1, MT-CO2, MT-CO3, MT-CYB, MT-ND1, MT-ND2, MT-ND3, MT-ND4, MT-ND4L, MT-ND5, MTATP6P1, MYO18A, MYO6, NACA, NBAS, NCKAP1L,
NDFIP1, NIPSNAP1, NKD2, NNT, NPM1, NREP, OLA1, OXA1L, PABPC1, PARP1, PCCB, PCYOX1, PDLIM1, PFKP, PHF10, PNISR, POLR1D, PPA1, PPP1CC, PRDX1, PSMB8, PTPN3, PTPRN2, PYGL, QARS,
RABGAP1L, RHOBTB3, RHPN1, RPL11, RPL12, RPL13, RPL13A, RPL14, RPL15, RPL17, RPL18, RPL19, RPL23, RPL24, RPL26, RPL27A, RPL28, RPL29, RPL3, RPL36AL, RPL4, RPL5, RPL7A, RPL8, RPS11,
RPS13, RPS2, RPS20, RPS23, RPS24, RPS25, RPS27A, RPS3, RPS3A, RPS6, RPS8, RSL24D1, RUBCNL, SCUBE1, SEL1L3, SERPINB1, SLC25A3, SLC25A5, SLC44A1, SMIM3, SNRPA, SNX5, SQLE, SSR3, ST13,
STARD4, STX12, SYMPK, SYNPO2, TBC1D1, TIFAB, TKT, TLN1, TOMM20, TOP1MT, TRAP1, TRIM13, TTC7A, TUBB, UBA7, UQCRB, UQCRC1, UQCRC2, USO1, VAT1, VDAC1, VDAC2, ZBTB33, ZFC3H1, ZYX

Down-regulated or lower (250):
ABCA1, ADAR, ADGRG5, AHNAK, ANGPT1, ANKLE2, ANKRD11, AP4E1, APOC1, ARF3, ARF6, ARRDC3, ARRDC4, ATAD2, ATF5, ATP2B1, AXL, BCOR, BRCA1, BRCA2, BRD2, BRPF3, BZW1, C19orf48P, C6orf62,
CASP8AP2, CBX6, CCAR1, CCND3, CD86, CDC42EP3, CDC6, CDKN1A, CEBPG, CHD4, CHTF8, CIRBP, CORO1A, CREBBP, CTDSP1, CTSB, CTSZ, CXCR4, CYP1B1, DAZAP1, DDIT4, DDX3X, DDX46, DDX5, DDX60,
DEK, DGCR8, DHFR, DYNC2I2, DYNLL1, EGR1, EIF2AK2, EIF2S1, EIF4G2, EIF5, EIF5A, EMB, ERBIN, ESYT1, EZH2, FAM13B, FANCI, FBXO9, FEN1, FHL1, FOS, FOSL2, FTH1, FUS, FYN,
G0S2, GAPDH, GBE1, GLIPR1, GPT2, H1-0, H1-10, H3-3B, HELLS, HMGN2, HNRNPA2B1, HNRNPA3, HNRNPAB, HNRNPH1, HNRNPH3, HNRNPK, HNRNPL, HNRNPM, HRH2, HSPA5, HSPA9, HUWE1, ICOSLG, IER3, IRF7,
ITGB7, JUND, KIF21B, KLF10, KSR1, LAIR1, LMNA, LOC102724594, LSM8, LSP1, LST1, LY6E, LYN, LYZ, MAT2A, MCM2, MCM3, MCM4, MCM5, MCM6, MCM7, MCM8, MCMBP, MKI67, MX1,
MYBL2, N4BP2, NAB2, NCOA5, NEMP1, NIBAN1, NOP56, NUDT4, ODC1, P2RX7, PAFAH1B1, PAG1, PAQR4, PARP9, PCK2, PCNA, PCNT, PEA15, PHF20L1, PIM1, PKM, PLEC, PLEKHO1, PLP2, PLSCR1,
POLA1, POLR3C, PPP1R15A, PRKDC, PSME3, PTP4A1, PTP4A2, PTP4A3, PTPN6, PTPN7, RAB11FIP1, RAP2A, RARA, RBBP8, RBM8A, RDH10, RECQL4, REV3L, RFWD3, RIF1, RNF130, RNF145, RRM2, RUNX1, SAMD9L,
SARAF, SDC2, SEL1L, SENP6, SESN2, SF1, SF3B4, SFMBT2, SFPQ, SKA3, SLA, SLC37A2, SLC38A1, SLC38A2, SLC3A2, SLC43A2, SLC7A1, SLC7A11, SLC7A5, SLTM, SMG1, SMOX, SNHG32, SON, SORT1,
SPN, SPNS3, SREBF1, SRSF1, SRSF10, SRSF3, SRSF6, STAG1, STARD7, STAT1, STC2, STT3A, SYNCRIP, SYNE3, TAF15, TCEA1, TCF19, TFRC, TMX4, TNF, TOPBP1, TRA2B, TRIB3, TRIM25, TRPM7,
TSC22D3, TTYH3, TXNIP, TYMP, TYMS, U2AF2, UBALD2, UBB, UBC, UBE2D2, UBTF, USP1, USP22, VEGFA, WARS1, WDR76, XAF1, XBP1, XPOT, YWHAB, YWHAH, ZC3H4, ZFR, ZNF326, ZWINT

Gene set: Venetoclax Tedizolid Combination Venetoclax-Resistant GSE136032 2
Study: GSE136032
